Gene list: Genes Up-Regulated In Expression In Striatal Cells Of HdhQ109 HD Mice GSE42107
Species: Mus musculus
Database: Enrichr library HDSigDB Mouse 2021
Study: GSE42107
Set type: gene signatures collected for Huntington's disease research
Resource: https://www.hdinhd.org/

Genes (713):
A1cf, Aaas, Abca6, Abcc3, Abcf2, Abhd16a, Ablim3, Acyp2, Adamts2, Adamts4, Adck5, Add3, Adh7, Adra2b, Aebp2, Afmid, Agbl2, Ak2, Aldh16a1, Aldh3a2, Alpk2, Ankrd22, Ankrd6, Ankrd9, Anks1b,
Antkmt, Ap1ar, Ap1g2, Apbb1, Arap2, Arhgap21, Arhgef25, Arhgef38, Asap2, Asb5, Asb7, Atp11a, Axdnd1, Axl, B3galnt2, Bcl2, Bcl6, Bdkrb2, Bfsp2, Bicdl2, Bmp1, Bmx, Bpifa2, Bpifb2, Bptf,
Brd4, Brdt, Bri3, Brip1, Brix1, Brme1, Bsg, Btbd1, C1qc, C1qtnf3, C1qtnf4, Cab39l, Cacna1a, Cacna1g, Cacng1, Calhm2, Camk1d, Camk2a, Capza3, Carmil1, Cars2, Cask, Cbx5, Cc2d2a, Ccdc137,
Ccdc169, Ccdc178, Ccdc83, Ccdc9, Ccdc93, Ccl17, Ccm2, Cd27, Cd2bp2, Cd6, Cd79b, Cd8a, Cdc42bpa, Cdc7, Cdk19, Cdk2, Cdkl4, Cdrt4, Ceacam19, Cecr2, Cenpb, Cenpo, Cep44, Cep68, Cep70,
Cers6, Cfi, Chmp1b, Chmp4b, Chrna1, Chrna2, Ciao2b, Cimap2, Ckap4, Clasp1, Clec14a, Clec7a, Clic4, Clint1, Clk2, Cntrl, Cntrob, Cpeb2, Cpsf3, Cracr2a, Crtc1, Crybg3, Csf2, Csmd3, Csnk1g1,
Ctc1, Ctif, Cyb5b, Cyb5d2, Dact1, Dag1, Dapp1, Dars2, Dazap1, Dclre1c, Ddb2, Ddhd1, Ddhd2, Ddr2, Ddx21, Ddx3y, Decr2, Def8, Defa31, Dennd3, Dennd5a, Dhcr24, Dhrs7, Dhx8, Dio1,
Dmrtc2, Dmwd, Dmxl1, Dnaja4, Dnajc25, Doc2b, Dock3, Dolpp1, Dpp8, Drap1, Dsp, Dst, Dtnbp1, Dynlrb1, Edn3, Eea1, Eepd1, Efcab14, Efcab7, Efemp2, Egfl7, Eif1ad, Eif2b1, Eif4e, Eif5b,
Elovl3, Emc2, Eral1, Exoc8, Exosc10, Extl3, Eya2, Fadd, Fam149a, Fam199x, Fam20a, Fam241a, Fam3c, Fank1, Fap, Fat3, Fbh1, Fbn1, Fbxl13, Fbxl5, Fbxo3, Fbxo41, Fbxo47, Fbxw4, Fbxw7,
Fkbp14, Fkbp9, Fkrp, Flt4, Fmr1nb, Foxj3, Foxo1, Foxp1, Fpgs, Fryl, Fscn3, Fstl1, Fuca2, Fut8, Fxyd4, Gak, Galnt10, Galnt13, Gapvd1, Garem1, Gata4, Gbf1, Gbp2b, Gcsam, Gdf5,
Gfy, Gid4, Gje1, Gk5, Gldc, Gldn, Glipr1, Glrx3, Gls2, Glyat, Gmds, Gnaq, Gnb5, Golga1, Golga2, Gp1ba, Gpr176, Gpr22, Gpx8, Grk5, Grpel2, Gstcd, Gtf3c1, Gtf3c2, Gtf3c4,
H4c6, H6pd, Hacd1, Hccs, Hcfc2, Herc1, Hipk2, Hk1, Hmgb3, Hnrnpab, Hnrnph1, Hook1, Hpcal1, Hps5, Hs3st2, Hspa4, Iba57, Ibtk, Ido2, Idua, Ifng, Igf1, Igf2r, Il12a, Il12b,
Il21, Il33, Il4, Ilk, Inha, Insig1, Ints7, Ip6k2, Ipmk, Ipo4, Itga11, Itgae, Itgam, Itgb5, Itprid1, Izumo1r, Jph4, Kank1, Kat6b, Kcna4, Kcnh2, Kcnj3, Kcnj8, Kcnmb1, Kif3a,
Kif5b, Kif9, Klhl11, Klhl22, Klhl26, Klhl29, Klhl6, Kmt2c, Knop1, Krabd3, Krt28, Krt33a, Krt4, Krt86, Krtap1-4, Krtap3-1, Ktn1, Larp1, Lat, Lcn2, Lcor, Lgals9, Lin54, Lins1, Lmbr1,
Lmo7, Loxl2, Lratd1, Lrrc3, Lrrc45, Lrrc57, Lrrc7, Lrrc74b, Lrrk1, Lrwd1, Lsr, Ltbp1, Ly6h, Lyplal1, Lyrm2, Lyrm7, M6pr, Macrod2, Mafk, Mageb16, Magi1, Maneal, Map2k6, Mapt, Mark4,
Mat2a, Mbd5, Mboat2, Mbtps2, Mc2r, Mcoln3, Mcph1, Mctp2, Mdn1, Meig1, Meox1, Mfn1, Mgat4c, Mgat4d, Mier2, Mindy3, Mip, Mkrn3, Mlec, Mllt3, Mlst8, Mmp16, Mon1a, Mov10, Mpo,
Mprip, Mroh2b, Mrpl13, Mrpl16, Mrpl38, Mrps25, Mrps30, Msantd2, Msi1, Msi2, Mslnl, Mtcl2, Mterf2, Myh14, Mylk, Mylk3, Myom1, Naa10, Napepld, Ncor2, Ncs1, Necab1, Neurod4, Neurod6, Nfat5,
Nfatc1, Nfib, Nfs1, Nfyb, Nkain3, Nkx6-2, Nop14, Nop16, Npr1, Nqo2, Nr1d1, Nrbp1, Nsd2, Nsd3, Nt5c2, Nt5dc3, Nt5e, Nubpl, Nup160, Nupr1, Oaz1, Oprl1, Oprm1, Optc, Ormdl3,
Otoa, Oxr1, P2rx6, P3h4, Pacrgl, Parg, Parn, Pcdh20, Pcdhac1, Pcdhga7, Pcdhgb4, Pcp4, Pde4dip, Pdgfc, Pdk3, Pdlim2, Pdzrn4, Pfn4, Pgap6, Phf20, Phf6, Phlda1, Pias4, Pigr, Pigw,
Pik3c2b, Pim2, Pink1, Pip, Pip4p1, Pkig, Pkn1, Pknox1, Pla2g5, Plcl2, Plec, Plod1, Plscr1, Plxna1, Plxnb1, Pmel, Pmpca, Pnkd, Polr1b, Pom121, Pomgnt2, Pop4, Ppfibp2, Ppm1a, Ppp2r3a,
Ppp4r3b, Ppp6r2, Prdm4, Prkaa2, Prom1, Prorp, Prpf39, Prss3l, Prss53, Psip1, Psmd11, Psmd5, Ptpre, Ptprk, Ptprz1, Ptrh2, Rab11a, Rab2a, Rab43, Rabl3, Rad23a, Radil, Radx, Rai2, Ralgps2,
Rapgef1, Rassf8, Rb1cc1, Rbbp6, Rbbp7, Rbm11, Rbm18, Rbm34, Rbm39, Recql, Recql4, Resf1, Retreg3, Rfc1, Rgs17, Rhobtb3, Rhoh, Ric3, Rims4, Rin1, Rnf111, Rnf146, Rnf214, Rnf44, Rnf8,
Robo4, Ropn1, Rora, Rp1, Rpap2, Rpe, Rpl9, Rps17, Rps19bp1, Rps21, Rps6ka5, Rpsa, Rpusd3, Rrm2, Rspo1, Rubcnl, Rwdd3, Saal1, Samd14, Samsn1, Sat2, Saxo6, Scml2, Scn2a, Scn4a,
Scn8a, Sema4d, Sephs2, Septin2, Setd1a, Sf3a2, Sgca, Sgms2, Sgpp2, Sh3glb1, Sh3yl1, Shisa5, Shox2, Siglecl2, Slc15a1, Slc16a10, Slc18a1, Slc1a4, Slc24a1, Slc24a2, Slc25a2, Slc25a24, Slc25a4, Slc25a44, Slc26a8,
Slc32a1, Slc35a5, Slc35h1, Slc36a2, Slc4a5, Slc4a7, Slc6a2, Slc7a7, Slc7a8, Slc8a1, Slmap, Snapc3, Snapc5, Snf8, Snx2, Snx30, Sobp, Sorbs1, Sorcs2, Sostdc1, Sox5, Spaca3, Spint2, Spock2, Spred2,
Spry4, Src, Srm, Srrt, Ssbp1, Ssbp3, St8sia2, St8sia6, Stab1, Stag1, Stau1, Stk26, Stmn3, Stoml1, Suclg2, Sumo3, Sun3, Sun5, Susd5, Suv39h1, Sv2b, Syt15, Taf6, Tardbp, Tax1bp3,
Tbc1d2b, Tbc1d9b, Tbx1, Tcp11l2, Terb1, Tesk2, Tfpi2, Thbd, Thbs3, Timm22, Timm23, Timp4, Tktl1, Tlcd3b, Tldc2, Tlr3, Tmed1, Tmem154, Tmem178b, Tmem179b, Tmem186, Tmem50b, Tmem52b, Tmem74, Tmprss11d,
Tnk2, Tnp1, Tnrc6c, Tomm40l, Tpi1, Traf3ip2, Trim42, Trim44, Trmt10c, Tshr, Tslp, Tspan8, Ttc27, Ttc9c, Ttk, Ttll8, Ttyh1, Tuba1b, Tubal3, Tubgcp5, Tysnd1, Tyw3, Uba7, Ucp2, Ugt1a9,
Unkl, Uqcrq, Uri1, Urod, Usp27x, Usp44, Usp45, Usp48, Utp25, Vav1, Vegfc, Vmp1, Vps29, Vsnl1, Vstm2l, Vstm4, Vwa3b, Vwce, Wapl, Wdr41, Wdr48, Wdr81, Wfdc1, Wnt11, Wwc2,
Xk, Yipf6, Zbtb10, Zbtb14, Zbtb25, Zbtb45, Zdhhc7, Zfp90, Zfp957, Zkscan8, Zmynd19, Zranb2, Zwilch
